# CPC014 PC3 24H-ei-332-10.0

Organism: Homo sapiens
Source: Enrichr library LINCS L1000 Chem Pert
Set type: genes differentially expressed after treatment with a drug or compound
Resource: https://clue.io/

Up-regulated or higher (35):
CYP1A2, CDK10, AOX1, NPAS2, ERG, PLIN3, ZKSCAN4, PTMA, MAB21L1, NUDT2, HSPA1L, CYP51A1, CPA2, KDM4A, DPT, CPA1, NOX4, ECEL1, NEU2, JUN, LOX, IFNGR1, HACL2, SLC14A2, HUS1,
COX7C, PDLIM4, ATP6V0A1, CEND1, INTS9, ERBIN, PSG3, IFI44L, INO80B, ACKR4

Down-regulated or lower (91):
HDAC6, ADK, CALM1, CCND3, PSMD2, CCHCR1, GRIN1, SMNDC1, HLTF, ABCA6, EHD1, CHIC2, SLC19A4P, EPHA3, KXD1, ANXA11, PLEKHH3, LYRM1, ZNF586, ASMT, CA4, LOC440434, FBXO11, AP1M2, GATA1,
GPR65, ARID5B, CYLD, ABHD2, DCAF6, ZYX, CEP83, HROB, FDFT1, COL9A2, AURKA, LIPA, ABCF1, ADAM22, GALNT2, C3, COPS7A, ARPC2, JMJD6, BHLHE40, ARSD, HSPH1, ATG9A, CAMK1G, RAC2,
AFM, CTSD, CBX8, ZPBP, RFC2, HIKESHI, FBXL6, CTTN, ZSCAN16, KLHL21, CASP3, HFE, STK39, EXOC3, KAT6A, ICAM1, AMACR, ADH7, DNAJC22, HEBP1, CEP135, CLN5, CCL5, EVL, CALCA,
SH3BP5, GFPT1, ESS2, AMDHD2, TBP, BICD2, FAM149B1, CTSE, BASP1, BTC, ZSCAN12, HDGFL3, CACNB1, HNRNPH2, AK2, EED
